Organism: Mus musculus
Source: Enrichr library RNAseq Automatic GEO Signatures Mouse
Set type: genes differentially expressed between conditions of a GEO RNA-seq study

Up-regulated or higher (249):
Mndal, Cntn1, Gramd4, Ugt1a6b, Gvin-ps6, Syt11, Psmb10, Slc6a13, Gm12573, Gusb, Galnt12, Wscd2, Gm11346, Ppp1r14c, Gm42878, H6pd, Nacc2, Rab37, Lrrk2, Apol9b, Bmal1, Lgals3bp, Arhgap22, Pycard, Cd96,
Lrrc75b, Cldn2, Il27ra, Pter, 4930523C07Rik, Itgae, Phyh, Slc25a24, Gm19684, St3gal1, Olfml3, Atp2a3, Scg5, Nsg2, Gvin3, Smyd5, Phf11a, Il10ra, Rnf213, Wdfy4, Ggt5, Rarg, Mfhas1, Dock2, Xkrx,
Kcnj15, Tnfsf10, Glt1d1, Hvcn1, Xaf1, Nrp1, GM10717, Fam124b, Slc34a3, Tnfrsf25, Col15a1, Fgd2, Sh3pxd2a, Gm10343, Tmie, Alyref2, Gm5526, Mast4, Cited4, Phf11d, Pglyrp2, Tha1, Arhgap4, Pcdh7, Apol7e,
Ehd3, Tle3, Cntnap1, Itgal, Ifit1bl2, Jade2, Riox2, GM14548, Art2b, Abhd15, Camkk2, Lrrc8c, Usp2, Ampd1, Slc27a6, Afp, Hs3st3b1, Rnf208, Rcsd1, BC147527, Gm2a, Ighg3, Pcbp3, Apol7b, Rab11fip4,
Afap1l1, Dzip1, Padi3, Il17re, Elmo1, 9930111J21Rik2, Cx3cr1, Aen, Il17a, BC048403, St6gal1, Dock8, 4930442H23Rik, Dph5, Antxr1, Dpp4, Dscaml1, Adh1, Nav2, Il18r1, Trim43b, Lax1, Tfap4, Sgsh, Xrra1,
Cd22, Col9a2, Il6ra, Ext1, Ppargc1b, Tet1, Prr29, Lpar5, Pcdhga11, Vill, Add3, Cripto, Leo1, Skap1, Cyp27a1, Serpinf1, Patl2, Scml4, Gm8113, Tuba4a, Rassf2, Il23r, Chst10, Rab36, P2rx7,
Pdxk, Sorl1, Stab1, Dnah8, Gabrr2, Tmem229b, Tor4a, Clic5, Id2, 4933406P04Rik, Ripor2, Phf11b, Hsh2d, Deup1, Ifi203, Inka1, 4931414P19Rik, Pip4k2b, Ier5, Lsp1, Bcar3, Txnip, Pllp, Lbh, H2-T24,
Ccr6, Kcnh5, Hoxd1, Lgals9, Btbd19, Mrgpra2b, Gadd45g, Capn3, Abcg3, Timp2, Ano7, Oas2, Fjx1, Six1, Anxa6, Proz, Ttc7, Flna, Rufy1, Arhgap31, Ifi208, Mob3a, Ltb, Srms, Fam78a,
Prex1, Adipoq, Trav15d-3, Plau, Sptbn1, Tox, Ptgir, Klf3, Klhl3, Golm1, Coro2a, Enpp1, Tox2, Oas1c, D630003M21Rik, Sh2d3c, Pltp, Itgb7, Cnn2, Qtgal, Sox7, Adgb, Gucd1, Mst1, Il1r1,
Arhgef18, Podnl1, Ptpn6, Rtn4rl1, Slc39a4, Rasgrp2, Orm3, Actg2, Muc1, Dapl1, Tubb3, Adgre5, Arhgdib, Krt83, Ggt1, Wfikkn2, Ksr2, Kbtbd11, Cd52, Rasl11b, Cd72, Lad1, Fbxo27, Sack1f

Down-regulated or lower (250):
4833439L19Rik, Aadacl2fm2, Abca1, Abcg1, Acot13, Acsl3, Actr10, Ahi1, Aimp1, Anxa11, Arih2, Armc9, Atp5mg, Atp6v1d, Atp8a2, Bambi-ps1, Bbs7, Bcl2l2, Bnip3, Brpf3, Btbd10, Btg3, Castor2, Cblb, Cenpa,
Cenpl, Cgrrf1, Chchd1, Chp1, Chrac1, Cklf, Cnih4, Coq10b, Cox17, Cpne1, Creb3l2, Crem, Ctla2a, Ctla2b, Ctla4, Cystm1, D030056L22Rik, Dgat1, Dhx40, Dnttip1, Dusp16, Dusp5, Dynlt1a, Eef1b2, Eif2ak3,
Errfi1, Fam53c, Fasl, Fbxl20, Fgfrl1, Fnbp1l, Fosl2, Gab2, Gadd45a, Gbp2, Gch1, Gfod1, Gimap6, Gja1, Gkap1, Glud1, Gm10080, Gm10177, Gm10241, Gm10297, Gm10327, GM10434, Gm11478, Gm12013, Gm13340,
Gm13408, Gm13436, Gm13623, Gm13653, Gm13815, Gm14681, Gm14686, Gm15013, Gm15067, Gm15682, Gm15710, Gm16061, Gm16073, Gm17040, Gm21972, GM28555, Gm3200, Gm36189, Gm42420, Gm43582, Gm44609, Gm44705, Gm5611, Gm5883, Gm6028,
Gm6061, Gm6505, Gm8337, Gm8425, Gm9234, Gm9385, Gm9687, Gpr171, Gprc5a, Gsdmc4, Gtf2a2, Gvin-ps3, Gzf1, Hexim1, Higd1a, Hint1, Hmga1b, Hsdl2, Hspa4l, Hspbap1, Ifngr1, Ifrd1, Ift88, Inpp5a, Iqcb1,
Isy1, Kcmf1, Kctd6, Kdm3a, Kif3a, Kifbp, Klra1, Klrc1, Klrc2, Lamtor5, Lgr4, Mapkapk5, Mapkbp1, Mis18a, Mocs2, Mrps18c, Mxd1, Mxi1, Ndfip2, Ndufab1, Nfxl1, Nme7, Npepps, Npffr1, Nr4a2,
Nr4a3, Nsd3, Nsmce1, Nsmce4a, Nucb2, Nxph4, P2ry10, P4ha1, Pacsin3, Patj, Paxbp1, Pde3b, Pde4d, Pde7a, Pex13, Phc1, Phf10, Phf13, Phlpp1, Pigx, Pja1, Plagl1, Plekha2, Polr1d, Ppme1,
Ppp1r15a, Prrg4, Pvr, Rab28, Rbbp8, Rbm33, Reep1, Rell1, Rgs2, Rnf125, RP23-108H19.3, RP23-238J3.1, Rpap3, Rpl15-ps6, Rpl17, Rpl17-ps9, Rpl32, Rpl32-ps1, Rpl39-ps1, Rpl41, Rpl7a-ps7, Rps12-ps5, Rps15a-ps3, Rps27a, Rtl5,
Rundc3b, Samd4, Sass6, Sema4c, Sla, Sgcb, Sgsm2, Sh2d2a, Sik1, Slc16a3, Slc25a3, Slc30a9, Slirp, Snrpe, Socs7, Spata6, Tanc2, Tbc1d31, Tbca, Tes, Tg, Tgds, Tgif1, Tiparp, Tnfrsf23,
Tnfrsf9, Try5, Tubb2a, Tubb2b, Tubgcp4, Ube2b, Ufc1, Ufd1, Ust, Utp14b, Vamp3, Vegfa, Vps37b, Wdr17, Wdr54, Wdr62, Wdr70, Ybx2, Ypel2, Zeb1, Zfas1, Zfp36l2, Zfp52, Zfp667, Zfp948

Set: Ror-Gt Inhibit Il-17 Inflamatiion GSE116407 1
Study: GSE116407
